# BRD-K23922020_-666_HEPG2_6.0_h_10.0_um

Organism: Homo sapiens
Source: Harmonizome dataset LINCS L1000 CMAP Signatures of Differentially Expressed Genes for Small Molecules
Set type: small molecule perturbation
Association: gene-small molecule associations by differential expression of gene following small molecule perturbation
Measurement: gene expression by L1000 assay

Increased expression (38):
- 1060P11.3
- ACTA2 (actin alpha 2, smooth muscle)
- ALDH1A1 (aldehyde dehydrogenase 1 family member A1)
- ANO1 (anoctamin 1)
- ANPEP (alanyl aminopeptidase, membrane)
- ANXA5 (annexin A5)
- APOD (apolipoprotein D)
- ATP8A1 (ATPase phospholipid transporting 8A1)
- BHLHE41 (basic helix-loop-helix family member e41)
- CCL18 (C-C motif chemokine ligand 18)
- CD8A (CD8 subunit alpha)
- CSTA (cystatin A)
- CTSS (cathepsin S)
- CXCL1 (C-X-C motif chemokine ligand 1)
- CYP1B1 (cytochrome P450 family 1 subfamily B member 1)
- EVI2B (ecotropic viral integration site 2B)
- FAS (Fas cell surface death receptor)
- FXR1 (FMR1 autosomal homolog 1)
- GABRP (gamma-aminobutyric acid type A receptor subunit pi)
- GSN (gelsolin)
- GZMA (granzyme A)
- HLA-DQA1 (major histocompatibility complex, class II, DQ alpha 1)
- HLA-DQB1 (major histocompatibility complex, class II, DQ beta 1)
- HOXC6 (homeobox C6)
- IFI27 (interferon alpha inducible protein 27)
- ISLR (immunoglobulin superfamily containing leucine rich repeat)
- MICB (MHC class I polypeptide-related sequence B)
- NR2F2 (nuclear receptor subfamily 2 group F member 2)
- PSD3 (pleckstrin and Sec7 domain containing 3)
- PSMD10 (proteasome 26S subunit, non-ATPase 10)
- RARRES1 (retinoic acid receptor responder 1)
- RCBTB2 (RCC1 and BTB domain containing protein 2)
- SKAP1 (src kinase associated phosphoprotein 1)
- SLC27A2 (solute carrier family 27 member 2)
- TCN1 (transcobalamin 1)
- TLR4 (toll like receptor 4)
- TM4SF1 (transmembrane 4 L six family member 1)
- TRBC1 (T cell receptor beta constant 1)

Decreased expression (30):
- ABLIM1 (actin binding LIM protein 1)
- AGT (angiotensinogen)
- AQP1 (aquaporin 1 (Colton blood group))
- C6orf62 (chromosome 6 open reading frame 62)
- CA2 (carbonic anhydrase 2)
- CLU (clusterin)
- CYB5A (cytochrome b5 type A)
- DNAJA3 (DnaJ heat shock protein family (Hsp40) member A3)
- DNTT (DNA nucleotidylexotransferase)
- EIF5A (eukaryotic translation initiation factor 5A)
- FHL1 (four and a half LIM domains 1)
- GJA1 (gap junction protein alpha 1)
- GPX1 (glutathione peroxidase 1)
- HHEX (hematopoietically expressed homeobox)
- ID1 (inhibitor of DNA binding 1)
- ID3 (inhibitor of DNA binding 3)
- ID4 (inhibitor of DNA binding 4)
- IMPA2 (inositol monophosphatase 2)
- LOX (lysyl oxidase)
- MAT2A (methionine adenosyltransferase 2A)
- MEF2C (myocyte enhancer factor 2C)
- MMP9 (matrix metallopeptidase 9)
- MTCL1 (microtubule crosslinking factor 1)
- PTX3 (pentraxin 3)
- SLC38A2 (solute carrier family 38 member 2)
- SORL1 (sortilin related receptor 1)
- TCF4 (transcription factor 4)
- TXNDC9 (thioredoxin domain containing 9)
- VEGFA (vascular endothelial growth factor A)
- ZNF586 (zinc finger protein 586)
